Organism: Homo sapiens
Source: Enrichr library LINCS L1000 Chem Pert
Set type: genes differentially expressed after treatment with a drug or compound
Resource: https://clue.io/

Up-regulated or higher (92):
A4GALT ADD3 ADH5 AKAP8L AKAP9 ALDH18A1 ALDOB APEX1 APOE ASB4 ATP11A ATXN2L BSPRY BTD C11orf71 C2CD5 C5 CCDC59 CCL25 CDT1 CEP164 CILP CLEC16A CLN8 CNMD
COL11A2 CRTC3 CRY2 CYLD DICER1 DOCK6 DTL DVL1 EDA EPOR EPS15 ERG28 ERLIN1 ESR1 FOXC2 GJD2 GRID2 GTPBP1 HAX1 HBB HNF4G HNRNPA3 HSP90B1 HSPH1 IGFBP1
IL13RA1 IL22RA1 ITCH ITGB5 ITPR1 JUN KIF15 KLHL21 LAP3 LMO4 LRPAP1 MELK MTMR7 NOTCH1 NPEPL1 NPRL3 NREP PAX4 PCGF2 PHGDH PKLR PLCE1 PPP1R14B PPP1R17 PRCP
PRKCI PRX PTMA PTPN22 RBM15B REEP4 REG1CP RPA1 RREB1 SMC1A SORBS3 SPINK2 SYNGR3 TCF12 TFDP1 UBE3B ZNF586

Down-regulated or lower (58):
- GPR135 (G protein-coupled receptor 135)
- SMNDC1 (survival motor neuron domain containing 1)
- LYRM1 (LYR motif containing 1)
- ASGR2 (asialoglycoprotein receptor 2)
- CLEC1B (C-type lectin domain family 1 member B)
- ZNF821 (zinc finger protein 821)
- KCNJ13 (potassium inwardly rectifying channel subfamily J member 13)
- SNTB2 (syntrophin beta 2)
- CNOT4 (CCR4-NOT transcription complex subunit 4)
- ALDOA (aldolase, fructose-bisphosphate A)
- AASDHPPT (aminoadipate-semialdehyde dehydrogenase-phosphopantetheinyl transferase)
- FOXK2 (forkhead box K2)
- FBP2 (fructose-bisphosphatase 2)
- CPNE1 (copine 1)
- CCL18 (C-C motif chemokine ligand 18)
- COPB2 (coat protein complex I subunit beta 2)
- ACSL3 (acyl-CoA synthetase long chain family member 3)
- CAPNS1 (calpain small subunit 1)
- IFT122 (intraflagellar transport 122)
- APOC4 (apolipoprotein C4)
- FZD7 (frizzled class receptor 7)
- EGFR (epidermal growth factor receptor)
- OXCT1 (3-oxoacid CoA-transferase 1)
- CD84 (CD84 molecule)
- BAIAP3 (BAI1 associated protein 3)
- CRYZ (crystallin zeta)
- BTBD7 (BTB domain containing 7)
- FBN2 (fibrillin 2)
- FN3K (fructosamine 3 kinase)
- EVA1B (eva-1 homolog B)
- ADO (2-aminoethanethiol dioxygenase)
- ZNF862 (zinc finger protein 862)
- ARL3 (ARF like GTPase 3)
- GMDS (GDP-mannose 4,6-dehydratase)
- ADD3 (adducin 3)
- MAPKAPK2 (MAPK activated protein kinase 2)
- PGRMC1 (progesterone receptor membrane component 1)
- CDC42 (cell division cycle 42)
- GRB14 (growth factor receptor bound protein 14)
- BCLAF1 (BCL2 associated transcription factor 1)
- AKT1 (AKT serine/threonine kinase 1)
- DAXX (death domain associated protein)
- FKBP4 (FKBP prolyl isomerase 4)
- ALDH9A1 (aldehyde dehydrogenase 9 family member A1)
- PLCB3 (phospholipase C beta 3)
- IGF2BP2 (insulin like growth factor 2 mRNA binding protein 2)
- CALM3 (calmodulin 3)
- ART3 (ADP-ribosyltransferase 3 (inactive))
- ALDH7A1 (aldehyde dehydrogenase 7 family member A1)
- SEC61A2 (SEC61 translocon subunit alpha 2)
- DNAH3 (dynein axonemal heavy chain 3)
- TIMM17B (translocase of inner mitochondrial membrane 17B)
- PLS1 (plastin 1)
- IFRD2 (interferon related developmental regulator 2)
- NUP210 (nucleoporin 210)
- EPHB1 (EPH receptor B1)
- BRCA2 (BRCA2 DNA repair associated)
- CALM1 (calmodulin 1)

Gene set: CPC014 VCAP 6H-k784-3188-10.0
